24hr sulindac
Rattus norvegicus, Enrichr library TG GATES 2020

Set type: genes differentially expressed in rat or human cells and tissues after a compound
Resource: https://toxico.nibiohn.go.jp/english/

Genes (2417):
Smo, Naa30, Nme3, Slc25a15, Slc20a1, Fbxl20, Kdr, Arhgef40, Rnls, Golm1, Eef2k, Spa17, Ugt2a1, Nolc1, Ccdc125, Aebp2, Mmd2, Esrrg, Lrrc59, Eps8l2, Tpcn1, Egr1, Pole, Frmd6, Spats2l,
Igfbp3, Cebpz, Prkar2a, Abcb6, Meox2, Hspa13, Map3k8, Morf4l2, Upb1, Dock11, Fbxo46, Slco2b1, Akr1c12, Hspb6, Myo18a, Afmid, G0s2, Slc19a2, Rfc2, Mios, Slc25a10, Eif2s2, Actn4, Cyb5r3, Ost4,
Ap1s3, S100a8, Mipep, Zscan5b, Arf4, Dhodh, LOC102550606, ZNF25, Insig2, Fbln5, Gadd45b, Spcs2, Lrat, Map2k6, Bcl6b, Tyro3, Kti12, Fam111a, Cdkn2c, Sec24d, Chd3, Aldh5a1, Sod2, Stimate, Ppp2r5e,
Jun, Mgat2, Yrdc, Gucy2c, Tmem248, Mxi1, Eif6, Tom1l2, Nim1k, Cd99l2, Tbcc, C15h14orf119, Tmt1b, Grb7, Rcbtb2, Inip, Junb, Cndp1, Mrps18b, Exosc1, Trim26, Lsm8, Adra1b, Tmem38b, Tvp23b,
Dmac2l, Aga, Ccdc85c, Foxk2, Nthl1, Atrn, Pdk2, Serpina3n, Foxn3, Coa4, Rbm15, Rxrg, Cdr2, Dlgap1, Cyp51, Upf3b, Msra, Myh7b, Ppp1r3b, LOC102550824, Akap8, Dnajc21, Rangap1, Hnrnpf, Midn,
Eif2b1, Btg3, ZFP750, Rnaseh2a, Lysmd3, Gclc, Scn1b, Nxt1, Add1, Mrpl15, Bhlha15, Myrip, Dctn5, Coq8a, Mmp14, Atp2b2, Tbc1d8, Rreb1, Esam, Il6st, Fpgt, Ptpn21, Napsa, Mthfr, Arhgef19,
Ifnar2, Rfc4, LOC102547242, Nrtn, Icam1, Npw, Srsf1, Glb1, Zc3h7a, Gcsh, Pcmtd2, Scly, Mbd1, Scd, Casp8ap2, Nhsl3, Ticam1, Bloc1s4, Gmps, Gna12, Hpgd, Aen, Pgam5, Smagp, Rgl1,
Papss2, B4galt5, Ctf1, Phospho2, Prpf38a, Copa, Tmem9b, Rab5a, Ecscr, Msrb2, Foxp1, Id1, Rab3gap2, Klhl25, Zfp385b, Crybg2, Dao, Slc25a32, St3gal1, Wee1, Xpnpep2, Prxl2b, Pygl, AY036118, Tbc1d31,
Sash1, Ntmt1, Enc1, Sec61a1, Ift172, Bbox1, Krr1, Slc13a4, Ensa, Rnf144b, Psph, Mafb, Zfand2a, Ddx19b, Anp32a, Trib3, Ass1, Gpr37, Slc29a1, Rmp24, Tmem140, Zfp180, Tkfc, Fgf1, Plaa,
Atp6v0e2, Tinf2, Erh, Nfkbid, Zmat1, Kctd11, Aprt, Nup153, Cyp4a1, Sorbs3, Slc11a2, Shank2, Zmynd8, Nit1, Sult1c3, Pcbd2, Ntpcr, Serpinb1a, Fer1l5, Itpk1, Slc9a9, Ppm1h, Mdp1, Prodh2, Shq1,
Gstp3, Spic, Csf2rb, Fam171a1, Bet1, Wdr43, Mdm2, Capg, Ch25h, Acox3, Polr1b, Snx21, Aldh1l1, Ctps1, Dut, Nek4, Ints2, Vps37a, Cimap1b, Atp11a, Popdc2, Ulk1, Clybl, Enpp5, Gucy1b2,
Flvcr2, Whr1, Tmem144, Slc7a1, Alg2, Ralgps2, Plrg1, Hebp1, Sh3bp5l, Dram2, Tfpi, Smim24, Gnat1, Riox1, Ranbp2, Sbno2, Fmo4, Prkaca, Ncaph2, Rasl10a, Anapc16, Utp20, Cmbl, Sptlc2, Golgb1,
Islr, Tyw2, Otud4, Myo6, Polr1f, Crot, Trim3, Galnt11, Eola1, C1h19orf48, Nmnat3, Aqp11, Dpyd, Rnf152, Tspyl1, Atp6v1b2, Nlk, Fam3c, Dhdds, Ddb2, Ddit3, Btaf1, Dusp10, Mt2, Pdia4,
Dnajc3, Fads2, Dusp6, Rab5if, Nr1i2, Cst7, Prkag2, Slc22a4, Pprc1, Bet1l, Sdc2, H2AW, Efemp2, Nostrin, Acot3, Adamts7, Mpc1, Nubp2, Plpp5, Cttn, Cwc25, Nectin2, Lbp, Ehhadh, Fkbp11, Spc25,
Trhde, Nup93, Slc43a1, Gmfb, Gatm, Rcbtb1, Vhl, Inpp5b, Brd1, Aspdh, Vcpip1, Coq9, Pigy, Nars1, Fmo1, Tbl3, Ttc36, Chsy1, Ppp2r1b, Fam135a, Calr3, Slc22a23, Pabpc1l2a, Tasor2, Slc30a7,
Bcl10, Hyal3, Nit2, Cxcr2, Hexb, Cep78, Rras, Polr2d, Slc43a2, Il11ra1, Sord, Hmgcs1, Timp3, Synpo, Nudcd1, Rrp15, Ehd3, Nupr2, Slc17a1, Zfp639, Gar1, Pinx1, Eif3g, Itgb1bp1, Il1r1,
Slain2, Igsf11, Nans, Perp, Ier3, Ier2, Rars1, Iftap, Plxnd1, Ttbk2, Pdk4, Cdk7, Zfp280c, PRSS43, Mbd2, Osgep, Pkp4, Sulf2, Cyp2f4, Tomm20, Utp25, Hspa14, Ndrg1, Itpa, Sema4g,
TIC1, Cryl1, Nceh1, Srp68, Thrb, Plscr1, Sh3bgr, Isoc2a, Uso1, Sesn1, Osbp, Otud6b, Lrp2, Ndufa6, Akr1e2, Pdcd11, Hm13, Aldh3a2, Slc13a3, Il1rn, Lysmd4, Znrf1, Arcn1, Tcf7l1, Sfpq,
Fnta, LOC100912602, Ccnd1, Ptprk, Baat, Pik3c2g, Fdxr, Abcb9, C1galt1, Ufl1, Asgr2, Ubn2, Adi1, Cpt1a, Coq3, Ppp1r2, Gnmt, Slc23a2, Plekhh1, Ppargc1b, Spg21, Slc25a48, Cdk12, Bcl3, Plaur,
Nr2c2ap, Acbd4, Eci2, Dpagt1, Adgrv1, Chic1, LOC102547700, Nol9, Eif3c, Zfp467, Pla2g2a, Tent2, Cln5, Mgst2, Relb, Eny2, Hsd11b2, Prim1, Ythdf2, Vps26a, Ccr1, Upp1, Snrpf, Sirt3, Dusp1,
Paox, Gosr2, St8sia3, Creld2, Bmpr2, Ndufaf4, Bdh1, Emg1, Sdc1, Zc3h13, Pot1, Ttpa, Med21, Eif3i, Polr3d, Snrpa, Gls2, Utp15, Cutal, Pigp, Tceal9, Ddc, Ddx52, Lypd8l1, Sec23b,
C2h4orf46, Bbs9, Nipa2, Pfdn4, Sult1c2a, Nudt16, Ackr3, Gnpnat1, Fdps, Ca3, Socs3, Adat3, Nav2, Socs5, Cep250, Agfg1, Poglut2, Btg2, Pwp2, Ets2, Rpl14, Sox4, Thbd, Polr1e, Magix,
Ints5, Acer2, Cnnm3, Aimp2, Suox, Thap7, Nus1, Fbxl4, Polr1d, Bloc1s2, Slc2a9, Mtpap, GM50478, Dusp5, Nrep, Ccl21, Ociad2, Bbs2, Zfp143, Echdc3, Atf2, Mmaa, Tmed3, Zranb2, Trim5,
Cyb561, Cgref1, Blm, Slk, Gcnt2, Mocs2, Slc39a7, Sdad1, Sdhd, Dpys, Gamt, Ptpn2, Nfkb2, Pdlim1, Rbbp8, Adora2a, Crebrf, Kcnj8, Mmp15, Laptm4b, Lims2, Ifi44, Bscl2, Pkn1, Trmt10c,
Dsc2, Tmed4, Pck1, Scamp4, Nop2, Caprin2, Saraf, Isoc1, Gtf2f2, C12h12orf76, Rassf1, Nfkbiz, LOC102552369, Cyrib, Smim1, Stx18, Ftsj3, Ywhab, Eef1akmt2, Heca, LOC100910558, Man1b1, Usp36, Dcn, Nudt14,
Ltbp1, Gulp1, Rb1, Cops7a, Dyrk2, Hmox1, Nras, Bms1, Aox1, Mrpl14, Heatr6, Fbxl5, Mrps27, Tmem42, Nudt12, Ywhaz, Akap8l, Flii, Myd88, Sptbn2, Ddx56, Vipr1, Fxyd1, Pank1, Pmepa1,
Akap5, Trmt6, Serp1, LOC684841, Lgals2, Cdh11, Ankrd28, Pawr, Swsap1, Map4k4, Il7, Reep3, Acadm, Gnai3, Gpr155, Rogdi, Oaz2, Tln2, Lgals3, Rnmt, Nipsnap1, Fbxo33, Esr1, Alpl, Nat9,
Lias, Nox4, Tfe3, Nop58, Nudt16l1, Ech1, Cygb, Nherf1, Lig3, Pde3b, Rwdd3, Ntng1, Cnn3, Csrp1, Alkbh7, Grhl1, Hpd, Scrn2, Phldb2, Stau2, Fkbp5, Tut4, Mdc1, Cdkn2aip, Rnf213,
Ggct, Tmem97, Ca14, Abhd6, Nufip2, Cyp2u1, Ethe1, Ddx3x, Lrg1, Aldh1b1, Abi2, Jmjd1c, Il15, Kdm8, Tp53i11, Mvd, Arhgef28, Map7d1, Tmem222, Smyd2, Igip, Sox6, Ufd1, Nfkb1, Stbd1,
Arfgap3, Glrx, Fahd1, Zc3h12a, Fga, Ufm1, Zfyve1, Lcn2, Haus4, Icoslg, Akr1d1, Gosr1, Ppan, Acot4, Rhbdd1, Pglyrp1, Lima1, Llph, Hibadh, Ptrh2, Cant1, Aplp2, Elf3, Arhgap19, AKR7A5,
Ppme1, Apon, Hdac11, GM7935, Sema4a, Idua, Slc41a1, Ptgis, Sde2, Ifrd2, Sirpa, Cxcl1, Kng2, Selenop, Amy1, Cc2d2a, Abce1, Gsap, Mtus1, Sh3bp5, Ssr2, Slc44a1, Nfib, Polrmt, Pbxip1,
Fgfr2, Slc39a14, Fyco1, Lin7c, Plekhf1, Depdc7, Ubfd1, Neurl3, Snx5, Eif1a, Smpdl3a, Pla2g12a, Trappc13, Slc33a2, Ube2j1, Stk17b, Tmem185a, TPRGL, Tmem53, Wdr74, Rassf4, Bysl, Elapor1, Cyp2j4, Cyld,
Ift74, Cldn14, Tmem250, Hyi, Pon3, Pik3ap1, Mcm6, Dad1, Snapc3, Gldc, Dele1, Krt18, Pex10, Il13ra2, Gjd3, Ccdc86, Hsd17b7, Slc39a8, Sod3, Nags, Entpd5, Utp11, Cyp8b1, Slc68a1, Epcam,
Nprl2, Dcaf17, Ccdc107, Mettl8, Cpsf2, Slco1a6, Lamtor3, Cpsf6, Igfals, Mnd1, Inpp5f, Kdm7a, Abcc6, Aadac, Arrdc4, Hid1, Prlr, Ppp3r1, Palmd, Tnfrsf21, Dctn1, Rnf103, Lipc, Cd59b, Gmppb,
Bhmt2, Prmt5, P3h1, Gga2, Txlna, Uba5, Hfe, Plpp2, Slc22a30, Cyp2j3, Nr3c1, Pyroxd2, Procr, Alas1, Ly75, Coq10a, Scnm1, Naprt, Cldn3, Prkcz, Nampt, Sf3b5, Arl6ip1, Gpt2, Gria3,
Fundc2, Plpp6, Hck, Il1a, Rad23a, Gsdmd, Mllt1, Ttc38, Srgap2, Arpc1b, Snx11, Cpap, Idnk, Rrm1, Tef, C1h19orf12, Thnsl2, Slc12a7, Gfus, Rprm, Tfpi2, Alox5ap, Hacl2, Rin3, Ptrh1,
Slc7a7, Txndc9, Nadsyn1, Apbb2, Gprc5c, Ddx18, Olr1, Paqr7, Cnih4, Rapgef5, Pstk, Rassf8, Nat8, Enpp2, Rasl12, Tmem258, Eif3d, Cyp7a1, U2af1, Tbl1x, Tango2, Camkk2, Zfr, Trappc9, Ccnyl1,
Ncbp1, Oma1, Smpd2, Zbtb20, Ccng2, Shb, Coxfa4l3, Nusap1, Cldn10, Rab21, Ythdf1, Fkbp4, Naa60, Ppia, Arhgap18, Utp3, Thrsp, Stx5, Ppil3, Lpl, Psat1, Cdk18, Rpusd4, Sf1, Prpf4b,
Gbe1, Dimt1, Nap1l1, Pxylp1, Ctdp1, Lcmt1, LOC100911506, Ap2a2, Nnmt, Gnl3, Aff1, Utp6, Aimp1, Tmx3, Gnl2, Srp9, Rbm18, Ano7, Dlg3, Sumf2, Baz1a, Jam2, Ccdc91, Mdh1, Capn1,
Tsku, Agmat, Auh, Hes6, Riok1, Lactb2, Fndc3b, Lrrc20, Slc37a4, Taf4b, S1pr2, Cpne8, Mlxipl, Steap2, Fen1, Gmpr2, Zfp703, Ruvbl2, Smoc1, Gdf11, Crat, Rgs4, Lin52, Prmt3, Kmt2e, Fig4,
Xylb, Apob, Mmp24, Rbm42, Sema3c, Cd82, CBM2, Phkb, Ndufv3, Cyp26b1, Rwdd4, Awat1, Etl4, Tcf7l2, Tmx1, Inhbb, Ocrl, Strbp, Dcun1d5, Ppp4r2, Tbx3, Ddost, Slco1b2, Cry2, Tbc1d8b,
Utp18, Fnip2, Bmyc, Scfd1, Ugp2, Oxsm, Trappc6a, Zbtb38, Nadk2, Ube2j2, Aff4, Sirt5, Mrps33, Aldh9a1, Ppp1r21, Spry4, Fuca2, Apex1, Lcmt2, Wdr12, Cobl, Tceal8, Arhgdia, Nhlrc3, Dtd2,
Rft1, LOC102548205, Add3, Galm, Srd5a1, Apol7a, Dcaf8, Akr1c3l1, Ang, Rab40b, Olr59, Maf1, Nopchap1, Sardh, Bphl, Myo1d, Trim36, Serpine1, Anapc2, Slc3a2, Hibch, Acot2, LILRB4A, Rmnd1, Serpina11,
Maob, Aldoa, Ptprf, Abhd12, Deptor, Dnajb11, Adora1, Siae, Ackr4, Dcaf10, Man2c1, Mrto4, Heatr1, Selenok, Rnase4, Mfsd11, Cxcl13, Ciao2b, Cstf3, Ubash3a, Cpt2, Dhx38, Slco2a1, Cnpy4, Tspyl2,
Pelo, Aldh4a1, Fip1l1, Il1b, Mitd1, Aacs, Aqp8, Plekha4, Pgap2, Nol8, Kctd9, Pex19, Sectm1b, Psmd13, Gstm7, Cers6, Cth, Rhob, Tex2, Rt1-ec2, Armcx3, Arl2bp, Arhgap1, Ddx17, Arhgef37,
Trmt61a, Ptbp3, Ero1b, Kyat3, Atf6, Hoga1, Gns, Rrp8, LOC102557498, BCL2A1A, Lhx2, Stx2, Ltbr, Qprt, Zfp260, Ccdc137, Cisd2, Xrcc4, Smlr1, Veph1, Slc46a3, Rbm15b, Pin1, Txlng, Cby1,
Rasgef1b, Sult1e1, Ripk3, Ndufs3, Lhpp, Eif2ak3, C8h11orf71, Meis1, Foxo3, Macrod2, Rbm17, Slc39a10, Ttpal, Stat3, Pno1, Slc35e1, Tmed7, Mcee, Zmym5, Nab1, Fam98a, Sfxn5, TMEM167, KIS2, Slc2a5,
Klhl42, Inhba, Cnot9, Med15, Cdk2ap2, Ube2v2, Acss2, Fabp4, Mgst3, Rhobtb1, Adam15, Rrp12, Tars1, Cep164, Sh3rf1, Erlin1, Ptpn12, Slc10a1, Rnft1, Fbxw5, Cyp2e1, Sqor, Rnf144a, Adtrp, Mmgt1,
Rnf181, Prxl2a, Tlr1, Pdhb, Dusp7, Pbk, Sec14l2, Cxcl11, Plcb1, Znrd2, Isoc2b, Id4, Myl4, Cdc42ep3, Gaa, Tmem135, LOC100365089, Tmem204, Cmip, Rnf217, Cdc50b, Adh1c, Lclat1, Nos1ap, Mcl1,
Pi4ka, Cacna1f, Nsun2, A1cf, Qtrt1, Yipf1, Kmo, Maco1, 2610008E11Rikl, Cdk14, Rmdn2, Cdk17, Mettl15, Rdh14, Zcchc10, Fggy, Washc4, Tbcel, Gpam, Abcd1, Per2, Zfp395, Osbpl9, Herc3, Rab29,
Il1r2, Rbm5, Csgalnact2, Tlcd4, Otc, Pld1, Eif2b3, C18h5orf63, Pfkfb1, Zfp61, Ltn1, Nek6, Ccdc117, Ypel5, Large1, Ca5a, Fam241b, Rgs2, Gabpb1, Bop1, Odc1, Masp2, Mthfs, Wfdc3, Gclm,
Phgdh, Gmfg, St6galnac3, Nhlrc2, Ubiad1, C20h6orf136, Pgs1, Negr1, Kiaa0040, Sugt1, Tars2, Eppk1, Ptpn1, Gtf2f1, Mak16, Smarca5, Edrf1, Coasy, H2al2l, Adpgk, Copb1, Glud1, Lyz2, Rtn4rl1, Rnf126,
Kctd14, Sys1, Chi3l1, Nmrk1, Taf1d, Tsc22d1, Slc30a5, Mims2, Reep5, Gpt, GM20498, ZNF436, Nid2, Osbpl11, Ripk1, Abtb3, Ccdc28a, Mpv17l, Rnf128, Ms4a6a, Polr1c, Ldhd, Hars1, Nfia, Phlda1,
Lin7a, Gstt2, Gadd45a, Scrn1, Urad, Mid1ip1, Bin3, COX20B, Fgl1, Mex3c, Rps5, Tpgs2, Pcsk9, Adgra3, Srp54a, Nucleolin, Nle1, Ca2, Mapre1, Tpst2, Cbr4, Avpr1a, Esf1, Ica1, Steap4,
Dcxr, Acot12, DENN2B, Cyp1a1, Dnajb9, Cog3, Arl1, Slc2a2, Etnk2, Map3k12, B4galnt1, Fbn1, Stn1, Uros, Efna1, Plekha1, Rps6ka3, Enox2, Rbm8a, Dhrs3, Usp39, Cav2, Arfgap1, Tbc1d15, Atp11c,
Lypla1, Gucy1a1, Emc3, Pgm3, Esd, Mast3, Mapk9, Hykk, Nudt6, Eogt, Mpdz, Tasp1, Abhd1, Tgs1, Spon2, C8h15orf61, Fubp1, Acox2, Zftraf1, Plxnc1, Mthfd1, Eprs1, Tom1l3, Eif3m, Ccdc149,
Wdfy1, Prps2, Ptprd, C5h1orf210, Amigo3, Cmtr1, Pdgfra, Dglucy, Enpp3, Wfdc21, Dynll2, Vasp, Ccl26, Asns, Timcc, Idi1, Yipf3, Cryz, Gtf2h1, Me1, Fntb, Cyp1a2, Sec13, Dhx9, Cyp2t1,
Dnajc2, Mab21l3, Bud31, Mpst, S1pr1, Pdzph1, Rtn4, Rbks, Klhl7, Ptprc, Cebpd, Senp3, Cks1b, Foxh1, Arhgap6, Mims1, Mocs1, Ca8, Eef1b2, Arl6ip4, Zc3h15, Nop16, Alg12, Slc22a8, Galk2,
Adipor2, Cgrrf1, Fam220a, Vsig10, Abcd4, Tmtc1, Msh2, Gpx2, Slc4a4, Akr1c3, Tnfrsf1a, Tmem14c, Pclaf, Dio1, Shpk, Blzf1, Tma16, Alkbh2, Smad1, Slc16a1, Fam216a, Ranbp10, Myl9, Oxld1, Gusb,
Slc26a1, Pigm, Pls1, Cd44, Rgp1, Ivd, Selenoh, Paqr9, St8sia1, Ipp, Nup54, Serpina6, Cdca2, Slc6a6, Ehd4, Usp2, Sec16a, Wdr45b, Tmbim7, Mapkapk3, Aspa, Naa40, Siah2, Cpped1, Hmgcs2,
Lmo7, Iyd, Slc1a2, Myorg, Coro1a, Nol12, Acacb, Ptprz1, Gpatch11, Rnf138, St3gal4, Tmcc3, Ppdpf, Tubb6, Dph3, Mylk, Mecom, Znrf2, Copg1, Cela1, Kyat1, Akap7, Glcci1, H6pd, Acsl1,
Xrcc1, Ttc32, Aopep, Rnf19a, Slc25a21, E2f5, Rictor, LOC501038, Prkx, Phf23, Tkt, Fgfr1op2, Mtap, Mccc2, Srsf10, Abhd13, Cdyl, Adss1, Fzd4, Arhgap24, Nomo1, Hexim1, Fam149a, Cep152, Plekhb1,
Sdr42e1, Rnd1, Srebf2, Prps1, Prdm2, Arsa, Phtf1, Rdm1, Trim27, Nt5e, Eif1ad, Sbk1, Wdr46, Rps13, Uba7, Cdh2, Nab2, LOC102546572, Sf3a3, Copb2, Ppp2r2b, Bfar, RT1-T24-4, Mideas, Abcc8,
Npas2, Hsd17b10, Galt, Pop7, Pm20d1, Pcnx1, Ca7, Taf1, Atxn7l1, Clec7a, Fech, Hgh1, Nup35, Them7, Emd, Vcan, Nrarp, Ak6, Clpx, Mindy3, Klf4, Hsd3b7, Slc25a51l1, Dnajb5, Tesk1,
Nr1i3, Tfap4, Gstz1, Rnf141, Esm1, Iars1, Cdc42se1, Smad5, Igsf6, Bcar1, Ganc, Afp, Nt5dc2, Tex30, Gchfr, Mfsd6, Sgpl1, Hgsnat, Srpra, Slc45a3, Lemd3, Rrp1, Dars2, Rin2, Plpp3,
Abat, Arhgap12, Uri1, Bcor, Hdhd2, Fah, Top1, Zfp236, Mknk2, Gtpbp4, Mtmr11, Ccdc134, Pcmtd1, Ostn, Inmt, Dcaf11, Ndufc1, Gstcd, Calcrl, Omd, Orm1, Tcf19, Tbl1xr1, Pak1ip1, Agmo, Myrf,
Mllt3, Kank1, Cinp, Fabp12, Sat2, Ccdc17, Rmi1, Alyref, Pi4k2a, Lrsam1, MFSD14A, Ttc23, Mapt, Nelfa, Ssr1, Slc17a2, CGCT, Ncdn, Zfp568, Nufip1, Saxo6, Sft2d2, Dgka, Isyna1, Dnase1l3,
Runx1, Gatb, Ppif, Emilin1, Mybbp1a, Cxcl12, Tfg, Abcc2, Rassf6, Nectin1, Cep15, Npdc1, Adck5, Zyg11b, Slc25a11, Echdc2, Cfap20, Tex264, Acbd5, Prkra, Wdr3, Cxcl14, Tnfaip3, Cdv3, Fdx2,
Haus6, Abcc4, Mphosph6, Alcam, Adprm, Slc38a10, Niban1, Ppard, G3bp2, Lzts3, Cnksr3, Acot13, Nmd3, Kcnh1, Mbnl3, Peli1, Lyrm9, Cyp4f1, Ptms, Gna14, Ube2h, Mcrip2, Birc2, Gpc4, Gpatch4,
Jpt2, Tspan18, Hyou1, Acy3, Rpa3, Mdfic, Akirin1, Snrnp40, Nqo1, Daglb, Irs3, Rab30, Sec11c, Atosa, Cyp2a1, Ap3m1, Pabpc4, Eed, Trim2, Zfp275, Cep70, Gstk1, Ddi2, Slc7a6, Tox4,
Lsm10, Sult2b1, Fbxl12, Snx10, Ei24, Pcdh18, Fabp5, Urb1, Shc1, Slco1a4, Gas5, Pbdc1, Vnn1, Etv6, Kdelr2, Zfp664, Lap3, LOC100912041, Dnajc18, Foxa3, Ccdc97, Tmem218, Tsc22d3, Psmb9, Yars1,
Dera, Zyx, C4bpb, Fn3k, Emcn, Arfip2, Faap20, Stac3, Rad17, Bdh2, Patj, Jak3, Lgr4, Gss, Ttc8, C2cd2, Tamm41, Imp3, Gulo, Jmjd6, Timm17a, Sdf2l1, Ddhd2, Plin2, Ube2g2,
Cyp17a1, Siah1, Bmp8a, Tspyl4, Cdk19, Dab2ip, Dmtn, Mphosph10, Mzt2, Gmnn, Cwc22, Lss, Mgll, Orc2, Ptger3, Zfhx3, Ptpdc1, Syne2, Rnf25, Lmo4, Kctd2, Bkgd, Zfyve21, Mro, Uspl1,
Rab6a, Tnip2, Iws1, Hsd17b11, LOC102549726, Uxs1, L3hypdh, Tgm1, Slc35b1, Elovl5, Fmo2, Selenos, Tiparp, Itgb3, Ift20, Xbp1, Ceacam1, Gpalpp1, Adgrl1, Fahd2a, Vma22, ZFP862-PS, Tmem62, Ccl3, Reep6,
Ccng1, Tmem245, Greb1l, Rdx, Gprasp2, Ftcd, Rbfa, Anpep, Btbd2, Tmem263, Dstl1, Parva, Asph, Nop14, Smarca2, Ddx3x-ps1, Xylt2, Alkbh1, Rnf170, Senp7, Ubr2, Sema6a, Arhgap42, Desi2, Vti1a,
Skil, Pnkp, Spsb4, LOC100909729, Nadk, Nr1h3, Kifc2, Ufsp2, Ptbp1, Ndc1, Nploc4, Tmem106b, Cideb, Itpr2, Qsox1, Mapk14, Pnkd, Lpin2, Ift27, Polr2c, Eipr1, Sqle, Sec22b, Mst1, Afg1l,
Fam117b, Macrod1, Zdhhc1, Rrp9, Ednra, Jak2, Macir, Wdtc1, Timm8a1, Pla1a, Hinfp, Pm20d2, Rpn1, Tmco6, Hectd2, Sds, Gas2, Washc3, Ltv1, Rhbdf2, Ak1, Prkch, Stx12, Atxn2, Ccdc25,
Chn2, Ago2, Dusp19, Amotl2, Ptgr3, Rbpj, Pxdn, Tpmt, Cdo1, Farsb, Atl3, Ergic1, Nop56, Wars1, Preb, LOC102550246, Ptpn3, Vill, S100a9, Cyp4f6, Fndc4, Tnfrsf12a, Clcn5, Tbccd1, Tmem63b,
Fam13a, Parn, Mgmt, Zswim8, Lrig3, Poteml2, Rufy3, Steap3, Rrbp1, Adhfe1, Dap, Rbl2, Tcea3, Ano9, Uroc1, Ubr7, Apmap, Gjb2, Fmo3, TRIM34B, Atf4, Lama3, Mcf2l, C2cd2l, Crem,
Dmgdh, Sec11a, Plxnb1, Pggt1b, Phyhd1, Dhtkd1, Ndrg2, Wdr91, Extl1, Arhgef18, Slc1a4, Arid5a, Mmp8, Slc60a2a, Dynlt3, Rchy1, Bri3, Slc6a12, Ndst1, Ptpro, Hes1, Hagh, Erg28, Arhgef26, B4galt1,
Mppe1, Lonp2, Rint1, Gne, Ddx50, Gale, GM11575, Gart, Slc50a1, Tfcp2l1, Znhit6, Fgf23, Ephx1, Timeless, Wwc3, Mrnip, Bcl2l11, Cgn, Atg9a, Asap2, Papola, Tjp3, Rfx7, Plgrkt, Msmo1,
DYNLT1A, Desi1, Cemip2, Oplah, Wapl, Yipf5, Smim14, Ikbkb, Tshz1, Lurap1l, LOC102552343, Pafah1b2, Igf2bp3, Smtn, Bmf, Zfpl1, Cyp4f4, Pdcd6ip, Nip7, Ablim3, Sowahc, Ppm1b, LOC100912449, Fchsd2, E2f4,
Csnk1d, Xpo4, Hint3, Hipk2, Gpkow, Rpp38, Sez6, Minpp1, Atp2a2, Lrrc8d, Khk, Adh4, Repin1, Eif2s1, Atg16l2, LOC100912167, Dnaaf9, Tyk2, Manf, Qpctl, Plekhb2, Nmral1, Nr1h4, Reps2, Gstt1,
Rapgef4, Atg10, Tmem63a, Erbb3, Qdpr, Zfp958l1, Letm1, Stradb, Xpa, Pde4dip, Prodh1, Pvr, Ppil4, Csad, LOC134484068, Ugcg, Tlr2, Ipo4, Prkce, Hacl1, Borcs8, Lman2l, Slc25a25, Ccar1, Zfp292,
Nup210, Timm29, Nlrx1, Prdm4, Tmed9, Mbp, Acly, Sesn2, Ngdn, Xpot, Tifa, Utp14a, Hddc3, Bola2, Noc2l, Impdh2, Tmem39a, Copg2, Hgs, Vcl, Zfp655, Alg10, Tom1, Fads1, Paip1,
Wsb1, Ikbip, Creb3, Sidt2, Ube2f, Spc24, Sars1, Slc17a4, Ppox, Pgpep1, Cyp2a2, Med7, Cacna1d, Cipc, Shisa3, Ash1l, Scaper, Nudt18, NAIP3, Ppm1g, Med27, Khnyn, Lrp5, Ctc1, Zfp330,
Tor3a, Zbtb5, Tnpo1, Snx4, Adamts4, Cd2bp2, Tmem37, Ppfibp2, Gckr, Ppcdc, Tbl2, Elovl6, Pabpn1, Smyd4, Slc46a1, Fgf21, Ifrd1, Poglut3, Rpf2, Ptgr2, Gorasp1, Cars2, Itgb5, Pex5, Pfkm,
Tdg, Foxa1, Capn5, Evi5, Emc6, Lrp3, Srp19, Eef1e1, Lrrc40, Kifc1, Klc4, Sertad1, Lrrc47, Cyba, Nfix, Tsr1, Sik3, Afg2a, Hrk, Pus3, Twf1, Sfr1, Acat2, Tnfaip2, Rnps1,
Emc9, Bmp2k, Gopc, Mdn1, Zpr1, Plekha5, Ier5, Cdip1, Selenbp1, B3gnt2, Lyst, Faxdc2, Dpp4, Ifngr2, Smarcal1, Chac2, Fastkd5, Acbd6, Rpa1, Ikzf5, Net1, Nrg1, METTL7A1, Pkp2, Srf,
Col13a1, Slc7a6os, Apbb3, Cptp, Cyp27a1, Atp1b1, Stap2, Zmym2, Rad52, Snx15, Lysmd2, P2rx7, Exo5, Gucd1, Noct, Capn10, Trmt10a, Rraga, Rdh10, Glyat, Prpf3, Sigirr, Pls3, Fgr, Trabd,
Cdca4, Pex11a, Dram1, Igtp, Fmo5, Clec4m, Ammecr1l, Hgd, Rpl23, Maged2, Rbfox2, Ccnc, Nifk, Pcsk5, Rcl1, Tvp23a, LOC102554026, Eif3b, Usp18, Decr2, Sorbs1, Magohb, Mvp, Lyplal1, Smpd4,
Aldob, Cyp4b1, Txndc5, Dennd1b, Vegfb, Nbas, Ssr3, Thoc5, Cog5, Fam151b, Sh3bp4, Dcakd, Frmpd4, Edil3, Calu, Eif3a, Slc13a5, Tmem106c, Abca1, Nacc2, LOC100912188, Fundc1, Pmm2, Usp1, Emilin2,
Epb41l1, Irak3, Timp1, Hcfc2, Pomgnt1, Pdp2, Sepsecs, Wwtr1, Ankrd46, Tbpl1, Akr1c14, Phf20l1, Etfdh, Bag5, Tppp, Ttc33, Sar1a, Golt1b, Lamc2, Pdp1, Tcf25, Hsd17b2, Gab1, Tmem86a, Irak1,
Utp4, Irf6, Mettl23, Tk1, Tomm70, Ddx39a, Pdxkl1, Mtmr7, Agl, Fam222a, Chuk, Oaf, Tmlhe, Mrpl47, Zw10, Flot2, St6galnac2, Clint1, Slc25a23, Shld2, Nfkbib, Ghrl, Nat8f4, Cyp2d4, P2ry14,
Mreg, Tsc22d2, Rnf125, Atg13, Prrc1, Cyp2d3, Lrrfip1, Abhd14b, Ptgr1, Babam2, Ugt2b34, Sdsl, Fxyd6, Angptl3, Osgin2, Brix1, Pwwp3b, Xrcc6, Gtf2i, Slc16a13, LOC102546432, Edem2, Nfic, Thg1l, Aftph,
Papss1, Senp2, Prss23, Ddx49, S100a4, Cmya5, Ces1e, Prelid3b, Akr1c1, Ankh, Pa2g4, Fcnb, Smn1, EIF3J1, Pitpnb, Osbpl1a, Hmgcr, Cbfb, Slc35d2, Get4, Ddx21, Zfp598, R3hdm2, C5h1orf122, Smu1,
Kynu, Arfip1, Gjb1, Agtrap, Cenpm, Trim14, Golph3l, Ankrd37, Ints6, Fn3krp, Fam184a, Cars1, Fam89a, Gpx1
